Organism: Homo sapiens
Source: Harmonizome dataset CM4AI KOLF21J CRISPRi Gene Perturbation Atlas
Set type: gene perturbation
Association: gene-gene perturbation associations by differential expression of gene A following perturbation of gene B
Measurement: gene expression by RNA-seq

Increased expression (235):
ANKRD22 KCNJ9 PDE7B PAX6 SCNN1G SLC30A2 TLX2 SSTR5 CCL3L3 KCNMB1 UNC13C CNTNAP4 PGBDF CYP2E1 NANOS3 HCRTR1 FABP1 PDIA2 PITPNM3 PCDHB7 MILR1 HES4 GCKR GMFG LCN15
RNF39 RPH3A OR56A5 PNLDC1 CLCF1 PRSS22 FLT4 TPH1 NRSN1 MRC1 MYO1A JCHAIN ZNF324 CRH TRIM42 GNG13 LRRIQ4 SAMD11 TBATA BHMT2 MPL CD34 CD1D NPIPA6 RHCG
TAF9B SLC2A7 PROZ OR52E4 MLANA LTF PTH PCK1 GPR35 LAT ALDOB TEX13D SPATA46 LORICRIN ALPG VSIR NECTIN4 SELP TMOD4 HAO2 GJD4 SPDYC CREB3L3 OR2A25 SPDYE6
TAS2R31 C1orf232 TAS2R5 LY86 MYO7B ZNF492 SLC26A4 IL36G RAB41 PRB4 KCNT1 NPIPB9 ULBP3 ANXA10 THPO DAO IRF5 CFAP99 MAP1LC3C NPPC MYLK2 TTC24 LCT LRTM2 FKBP1C
EFCAB9 GPR12 WNT10B HMGCS2 RGS13 CT55 PRF1 KRT3 IL17REL GSDMA GOLGA8J GAL3ST2 FNDC8 CH25H SPATA3 WNT7A EFCAB12 COL6A5 LY6G6D MOBP PRSS37 SDS BCL2L15 RGS8 HRCT1
PCDH12 AGXT2 LMOD2 LRRC15 TSPAN19 RASGRP3 VWA3A NMBR KISS1 APOD TRPM8 SUN3 CLNK CD8A SLC36A3 VTCN1 MT1A DEFB134 CYP2C19 CHAT SDSL ACKR1 CRTAM CD80 PCDHGB3
CFI RAB7B TMIGD2 ASCL1 AMPD1 ICAM5 NLRP5 ALOX15B MAP7 ARHGAP15 PTCD3 DNAJC8 PQBP1 ZKSCAN5 ADAMTS6 ZSCAN25 DENR MOGAT3 PCDHGC3 FRMPD2 FBXO22 NUDT3 STK17B GSG1L SLC47A1
POFUT2 UNC5C GSTO1 ADGRL4 WDFY1 IQCK C1orf146 CPLANE2 LRRC42 LHFPL1 TMEM179B ZNF697 PIGV CDHR3 ZDBF2 LIN7B TTC9 DTWD1 STAM2 NUBPL WDR54 CCDC157 EBF3 TMPRSS11A CPLX1
SLC43A1 BRD9 KLF11 PBX3 ACBD3 CDC42BPG STT3B TRIM38 CFAP90 FANCI SHISA4 DIS3L2 PER3 TRAPPC6B STK26 HOMEZ BTN1A1 SRSF1 MTA1 TMEM254 KLHL12 TMEM26 SLC43A3 RGS12 TRANK1
DMPK SHANK3 GDPD2 SMARCA1 THNSL1 JMJD1C RTF1 PDZD8 NPAT NPTX2

Decreased expression (101):
- ADPRHL1 (ADP-ribosylhydrolase like 1)
- DAGLA (diacylglycerol lipase alpha)
- EBI3 (Epstein-Barr virus induced 3)
- LRRC38 (leucine rich repeat containing 38)
- FZD9 (frizzled class receptor 9)
- PCDHGB7 (protocadherin gamma subfamily B, 7)
- TMIE (transmembrane inner ear)
- TUBA8 (tubulin alpha 8)
- OR56A3 (olfactory receptor family 56 subfamily A member 3)
- RHOXF2 (Rhox homeobox family member 2)
- PLEKHG7 (pleckstrin homology and RhoGEF domain containing G7)
- AMDHD1 (amidohydrolase domain containing 1)
- UPK3B (uroplakin 3B)
- HTR6 (5-hydroxytryptamine receptor 6)
- PGM5 (phosphoglucomutase 5)
- CRB1 (crumbs cell polarity complex component 1)
- SLC23A1 (solute carrier family 23 member 1)
- C19orf38 (chromosome 19 open reading frame 38)
- SFTPD (surfactant protein D)
- TREH (trehalase)
- STYK1 (STY kinase 1)
- UFSP1 (UFM1 specific peptidase 1)
- OR52N2 (olfactory receptor family 52 subfamily N member 2)
- LOC114841035 (uncharacterized LOC114841035)
- H4C11 (H4 clustered histone 11)
- ERVW-1 (endogenous retrovirus group W member 1, envelope)
- EFCC1 (EF-hand and coiled-coil domain containing 1)
- FIMP1 (fertilization-influencing membrane protein 1)
- EXTL1 (exostosin like glycosyltransferase 1)
- GATA3 (GATA binding protein 3)
- PABPC1L2B (poly(A) binding protein cytoplasmic 1 like 2B)
- C1QTNF1 (C1q and TNF related 1)
- SAMD5 (sterile alpha motif domain containing 5)
- TAPBPL (TAP binding protein like)
- CCR8 (C-C motif chemokine receptor 8)
- KRTDAP (keratinocyte differentiation associated protein)
- SZRD1 (SUZ RNA binding domain containing 1)
- TRIM68 (tripartite motif containing 68)
- MEIS3 (Meis homeobox 3)
- KDM1A (lysine demethylase 1A)
- RPRML (reprimo like)
- PRPSAP1 (phosphoribosyl pyrophosphate synthetase associated protein 1)
- TMED3 (transmembrane p24 trafficking protein 3)
- SPC24 (SPC24 component of NDC80 kinetochore complex)
- MAP4K1 (mitogen-activated protein kinase kinase kinase kinase 1)
- TFPI2 (tissue factor pathway inhibitor 2)
- LEFTY1 (left-right determination factor 1)
- MYNN (myoneurin)
- P2RY1 (purinergic receptor P2Y1)
- RAB25 (RAB25, member RAS oncogene family)
- KANSL1L (KAT8 regulatory NSL complex subunit 1 like)
- LZTS3 (leucine zipper tumor suppressor family member 3)
- COX16 (cytochrome c oxidase assembly factor COX16)
- SLC38A7 (solute carrier family 38 member 7)
- BEX1 (brain expressed X-linked 1)
- PEX19 (peroxisomal biogenesis factor 19)
- SLC60A1 (solute carrier family 60 member 1)
- CYYR1 (cysteine and tyrosine rich 1)
- NDUFA9 (NADH:ubiquinone oxidoreductase subunit A9)
- SLC6A8 (solute carrier family 6 member 8)
- FGD3 (FYVE, RhoGEF and PH domain containing 3)
- EPB41L2 (erythrocyte membrane protein band 4.1 like 2)
- ATP10B (ATPase phospholipid transporting 10B (putative))
- RASGRF2 (Ras protein specific guanine nucleotide releasing factor 2)
- NBPF12 (NBPF member 12)
- HAGH (hydroxyacylglutathione hydrolase)
- HMCN2 (hemicentin 2)
- INTS13 (integrator complex subunit 13)
- CCDC169 (coiled-coil domain containing 169)
- CKMT1A (creatine kinase, mitochondrial 1A)
- RRN3 (RNA polymerase I transcription factor RRN3)
- GPD2 (glycerol-3-phosphate dehydrogenase 2)
- HRH2 (histamine receptor H2)
- PCDH17 (protocadherin 17)
- OPLAH (5-oxoprolinase, ATP-hydrolysing)
- SLC16A8 (solute carrier family 16 member 8)
- SLC22A6 (solute carrier family 22 member 6)
- PRCP (prolylcarboxypeptidase)
- NIPSNAP3B (nipsnap homolog 3B)
- ADRA2B (adrenoceptor alpha 2B)
- PRIMPOL (primase and DNA directed polymerase)
- SCN4A (sodium voltage-gated channel alpha subunit 4)
- GDI2 (GDP dissociation inhibitor 2)
- GRHPR (glyoxylate and hydroxypyruvate reductase)
- ANXA9 (annexin A9)
- ADGRD2 (adhesion G protein-coupled receptor D2)
- EVI5L (ecotropic viral integration site 5 like)
- RAB3B (RAB3B, member RAS oncogene family)
- CDK12 (cyclin dependent kinase 12)
- ABCG1 (ATP binding cassette subfamily G member 1)
- FUCA1 (alpha-L-fucosidase 1)
- CACNG6 (calcium voltage-gated channel auxiliary subunit gamma 6)
- RNF40 (ring finger protein 40)
- EIF2B3 (eukaryotic translation initiation factor 2B subunit gamma)
- HILPDA (hypoxia inducible lipid droplet associated)
- ANXA6 (annexin A6)
- CGN (cingulin)
- ZBBX (zinc finger B-box domain containing)
- AASDHPPT (aminoadipate-semialdehyde dehydrogenase-phosphopantetheinyl transferase)
- ABHD18 (abhydrolase domain containing 18)
- YWHAQ (tyrosine 3-monooxygenase/tryptophan 5-monooxygenase activation protein theta)

Gene list: GDF3
growth differentiation factor 3. The protein encoded by this gene is a member of the bone morphogenetic protein (BMP) family and the TGF-beta superfamily. This group of proteins is characterized by a polybasic proteolytic processing site which is cleaved to produce a mature protein containing seven conserved cysteine residues. The members of this family are regulators of cell growth and differentiation in both embryonic and adult tissues. [provided by RefSeq, Jul 2008] (NCBI Entrez Gene Database, 9573)
